Organism: Homo sapiens
Source: Enrichr library LINCS L1000 Chem Pert
Set type: genes differentially expressed after treatment with a drug or compound
Resource: https://clue.io/

Up-regulated or higher (22):
- ACTL7A (actin like 7A)
- ADAMTS8 (ADAM metallopeptidase with thrombospondin type 1 motif 8)
- CLCNKB (chloride voltage-gated channel Kb)
- ENTPD4 (ectonucleoside triphosphate diphosphohydrolase 4)
- KAT7 (lysine acetyltransferase 7)
- KHDRBS3 (KH RNA binding domain containing, signal transduction associated 3)
- LILRB3 (leukocyte immunoglobulin like receptor B3)
- NOL7 (nucleolar protein 7)
- NPAS1 (neuronal PAS domain protein 1)
- PLXDC1 (plexin domain containing 1)
- PODXL (podocalyxin like)
- POLR3F (RNA polymerase III subunit F)
- POP5 (POP5 ribonuclease P/MRP subunit)
- PRY (PTPN13 like Y-linked)
- RFX1 (regulatory factor X1)
- SERPINB3 (serpin family B member 3)
- SLC22A1 (solute carrier family 22 member 1)
- SLC30A10 (solute carrier family 30 member 10)
- SLC38A6 (solute carrier family 38 member 6)
- SLC38A7 (solute carrier family 38 member 7)
- SRPK3 (SRSF protein kinase 3)
- TGFB1 (transforming growth factor beta 1)

Down-regulated or lower (20):
CYP4A11, CD86, CAPN10, CASP2, HLTF, HLF, LSR, PGRMC1, FAM131B, CSTF1, TMEM109, HADHA, NRIP1, DLEC1, COPZ1, RETREG2, GZMK, SASH3, GFI1B, CCDC33

Set: CPC020 PC3 24H-busulfan-10.0
